BRD-A18419789_Etoposide_A375_6.0_h_10.0_um
Homo sapiens, Harmonizome dataset LINCS L1000 CMAP Signatures of Differentially Expressed Genes for Small Molecules

Set type: small molecule perturbation
Association: gene-small molecule associations by differential expression of gene following small molecule perturbation
Measurement: gene expression by L1000 assay

Increased expression (200):
1060P11.3, ABLIM1, ACKR3, ADCY2, ADM, ALOX15B, ANOS1, ASS1, ATF3, ATP1B1, BCL2A1, BCL3, BEX4, BHLHE40, BHLHE41, BIRC3, BMP2, BMP4, BTG2, BTG3, C3, CA2, CADM1, CCL2, CCL20,
CCL4, CCN1, CCN2, CCND2, CCNL1, CD55, CD69, CD83, CH25H, CHI3L1, CHI3L2, CLEC2B, CLU, CMAHP, COL11A1, CPE, CSF1, CSF2, CX3CL1, CXCL1, CXCL10, CXCL2, CXCL3, CXCL8, CYLD,
DDB2, DDIT3, DHRS2, DLK1, DNAJB2, DUSP1, DUSP10, DUSP14, DUSP2, DUSP5, DYRK3, EDN1, EFNA1, EGR1, EGR2, EGR3, EPHA4, FAS, FDXR, FHL2, FILIP1L, FOSB, FOXO1, FRY, FTH1,
G0S2, GADD45B, GBP1, GCH1, GEM, GJA1, H1-2, HBEGF, HES1, HMGCS1, HSD11B1, ICAM1, IER2, IER3, IER5, IFI27, IFRD1, IGF1R, IL1B, IL32, IL6, INHBA, INHBB, IRF1, ISG20,
JUN, JUNB, JUND, KLF10, KLF4, KLF6, KLHL21, KRT14, KRT17, KRT5, LAMC2, LGR5, LIF, LIPG, LMO3, MAFF, MAOB, MAP1LC3B, MAP3K8, MARCHF3, MCL1, MIR22HG, MT1E, MT1G, NAMPT,
NCF2, NEDD9, NFATC1, NFKB1, NFKBIA, NFKBIE, NINJ1, NKX3-1, NOTCH1, NR4A1, NR4A2, NR4A3, NUPR1, ODC1, OPTN, ORM1, PAX8, PDGFA, PDHX, PDLIM5, PEG3, PELI1, PLAU, PLK3, PMAIP1,
PPP1R15A, PTGER4, PTGS2, PTN, PTP4A1, PTX3, RELB, RGCC, RGS2, RHOB, RND1, RRAD, RUBCNL, SAMD4A, SAT1, SCGB1D2, SDC4, SELE, SERPINE1, SESN1, SFRP4, SIK1, SLC12A2, SLC2A6, SMAD3,
SNAI2, SOCS2, SOCS3, SOD2, SOX9, SPRY1, SRSF7, STAR, TFRC, TIPARP, TNFAIP3, TNFAIP6, TNFRSF10B, TNIP1, TOB1, TRAF1, TRIM22, TSC22D1, TXNL4B, VCAM1, VCPKMT, XIST, ZC3H12A, ZFP36, ZMAT3

Decreased expression (111):
HPGD, ADGRG6, TPX2, PIMREG, JPT1, HMMR, CEP55, PPARG, PSPH, CCNA2, IGF2BP3, KIF18B, DLGAP5, PDS5A, CDK1, S100A7, CDCA3, TFF1, ARL6IP1, PFN2, CBFB, LBR, DUSP4, BPHL, CCNF,
NES, LPCAT1, RBM47, LAPTM4B, TPM4, HLTF, HNRNPA2B1, TBC1D16, CBX1, CXCL14, DEPDC1, PEBP1, CALM1, BIRC5, TBL1X, PLK1, SPC25, TUSC3, NR2F6, FOXD1, FAM3C, BUB1, CTDSPL, AKR1C2, PBK,
SLC1A1, SPINK1, PITX2, GNG12, PLAC8, CDC20, NEK2, CASP7, CCND1, HMGA2, ANKS1A, ARL6IP5, KPNA2, AKR1C1, SLC3A1, KIF23, ECT2, MBNL1, CCNB1, GPSM2, HSP90AA1, YWHAZ, UBE2S, MKI67, TOP2A,
GULP1, KIF14, TMEM97, TACC3, LMNB1, VCAN, SHCBP1, RACGAP1, TFPI, TRIM14, HOXC6, ERBB3, KIF20A, TGFBR2, AURKA, PSRC1, CENPF, GTSE1, IMPA2, MAP1B, SST, NETO2, DAG1, CENPA, PSCA,
DEFB1, HSPD1, TUBB, PLAAT3, SPAG5, EPHA3, PROM1, QPCT, LMO2, ASPM, KANK2
